Silenced gene: ZNF783
Species: Homo sapiens
Database: CM4AI KOLF21J CRISPRi Gene Perturbation Atlas, Harmonizome

Up-regulated genes (277):
A3GALT2, ADAM8, ADGRF5, ADH6, ALG10B, ANKRD33, ANKRD53, ANKRD55, APOB, ARHGAP20, ASB4, ATN1, AWAT1, B4GALNT2, BAHCC1, BANF2, BHLHA9, BMPR1A, BTBD18, C10orf90, C1orf21, C5, C5orf52, CABP5, CACNG4,
CALHM1, CALML6, CASQ2, CCDC190, CCL22, CCN3, CCNO, CD274, CDADC1, CDH19, CELA1, CFI, CHI3L2, CHIT1, CHRM1, CIMIP2B, CLCA1, CLDN16, CLEC2A, CNTNAP4, COL22A1, COPZ2, CPB1, CRYGA, CYP4A22,
CYTH4, DBH, DCT, DDIAS, DLK1, DLL4, DNASE1L3, DOCK1, DOK7, DUOX2, DZIP1L, EFNB3, ETAA1, F7, FABP1, FCAR, FCMR, FGF7, FIGLA, FIRRM, FNDC9, GABRA6, GALNT2, GALNT5, GALT,
GARIN1A, GC, GCNT7, GCSAM, GFRA3, GIP, GJC2, GLYAT, GOLGA6A, GOLGA6D, GOLGA8M, GPR101, GPR20, GPR33, GPR35, GTF2A1L, GYPE, H2BC1, HAMP, HBG2, HERC2, HHATL, HHEX, HNRNPH1, HOATZ,
HPR, HSD3B2, HVCN1, IGFL2, IMPACT, IMPG1, INF2, INTS3, IQCF3, IQCF5, IQCN, IRF3, ISL1, ISM2, ITGAD, ITGAM, ITIH5, KCNIP3, KCNJ9, KCNK13, KCNT1, KIF19, KRT15, KRT86, KXD1,
LAD1, LDLRAD2, LGSN, LIX1, LOC124901449, LOXL4, LRRC24, LRRC31, LRRC8D, LRTM3, MAG, MAGEC3, MAP3K7CL, MAVS, MC5R, MCM2, MED31, MFAP5, MLLT3, MMP13, MS4A4A, MTCL2, MTERF1, MUC13, MYF6,
MYOM2, MYOZ2, NANOS3, NEUROD4, NF1, NIBAN3, NKX3-1, NKX6-2, NOP9, NPM2, NR1H4, NR5A1, NSG2, NUTM2F, OR10AG1, OR2A42, OR2AT4, OR52E5, OVOL3, P2RY8, PATE3, PAX6, PCDH12, PCDHGA7, PCDHGC3,
PCNX3, PDCD7, PDZD8, PEBP4, PFN4, PGA4, PIK3R6, PLET1, PLGLB2, PNPLA1, POU3F2, PPME1, PPP1R14C, PPP1R1A, PPP1R1C, PPP1R27, PRDM1, PRKD1, PRR23A, PRRX1, PRSS51, PSD3, PTGR2, PTPN18, PTPRC,
PTTG2, RAB44, RAMP2, RERGL, RETNLB, RGS9BP, RS1, RUFY4, S100G, SCIN, SCUBE2, SDS, SELENOI, SIGLEC15, SIL1, SIX3, SLA2, SLC17A8, SLC22A23, SLC22A7, SLC22A9, SLC35B2, SLC38A11, SLC38A3, SLC38A8,
SLC5A7, SLC6A1, SLC6A18, SLC7A9, SLITRK3, SLX1A, SMIM35, SOST, SPACA1, SPATA25, SPATA32, SQOR, SRSF12, SSX3, STARD10, STEAP4, STPG3, SV2C, SYN1, TAF4, TBC1D22B, TBC1D3B, TBCB, TBCD, TCERG1L,
TECPR2, TERB1, TEX36, TGM4, TGM6, THEMIS, TM4SF19, TMEM202, TNFRSF13B, TNMD, TOMT, TPPP3, TPSB2, TREH, TRH, UNC45B, UTS2R, VN1R2, VSIG2, WNT10B, WNT9B, WTAP, XPNPEP2, ZNF132, ZNF208,
ZNF441, ZNF454
